Gene set: K562 ROXADUSTAT 10NM 24H
Species: Homo sapiens
Database: Enrichr library Sciplex Drug Perturbation Signatures 2025
Set type: genes differentially expressed after treatment with a drug or compound
Resource: https://jaspar.elixir.no/

Up-regulated or higher (497):
INTS6 EPRS1 LRP5 CWC27 UBE2D3 MAP4 HMGA1 ENO1 VPS13B MINDY2 RSPRY1 SHPRH TANC2 ASCC2 LSM8 ATP5PB WAPL EEF2K RHOBTB3 SLC38A2 SHLD2 NSRP1 SREK1 RFX3 GAPDH
NETO2 LARP1B SMIM30 KSR1 SORCS1 PHLPP1 RTN3 LYRM4 PPM1E TENM1 NDUFAF6 WDR33 MPHOSPH9 FOXJ3 NFU1 PTGES3 CCAR1 CAMKK2 MPHOSPH6 THADA ZGRF1 XPO1 NPLOC4 HP1BP3 UGGT1
PRPF8 TSPAN5 ZNF791 TNIK GABRG3 HSPD1 RNF216 PUS7 SSBP2 ARHGAP24 NR3C1 NMT1 IQGAP1 EXOC4 JMJD1C CREG1 PPP1R15B MON1B ZNF611 NCAPG2 DNM2 NFAT5 ZSWIM6 CBFB NDC80
MIPOL1 EPS15L1 MAPK8IP3 TMEM131 GNPDA1 AP1G1 RPL38 CMC1 NOL4L PSMB7 SYNRG TCF20 DDX17 IPO11 NUP214 TOP1 PLAGL1 PITPNA PTP4A2 KHDC4 SLC5A3 UBXN7 OGT PRKCB ELF2
MYO19 KIF13B FRYL TMEM63A CDC45 MAPKAPK2 CDC25C EXOC2 E2F3 SLC2A13 HNRNPD DAG1 SEC24D GARRE1 CTIF NOTCH1 CHCHD2 KRT8 SLCO2B1 VPS13D ATAD5 HSPA14 ZNF714 ST6GAL1 NSD3
DDX39B SORBS1 IP6K2 TXNDC11 GSE1 CELF1 MKRN1 YES1 AFG1L NDUFS8 RPL27 PEAK1 NLRP1 SMIM7 EMC4 MAN1A1 SMG6 TTC28 SBNO1 BIRC6 XIAP RNF114 PCNT MGA KMT2C
NEDD4L GRB2 ERP44 CHD4 NCOR2 PPIL2 MDN1 CNTN5 FKBP5 KEAP1 FUS KIF16B ATG7 PHIP KLHDC10 ADAMTS14 MIDEAS ELP2 IP6K1 COG8 MORC3 RAI1 MMS19 AP4E1 MMS22L
GTF2E2 PRKACB CRKL VAV1 SSH2 EP400 LIMS1 DFFA SQSTM1 HNRNPF ZNF654 SFT2D2 SESN1 UBE2E3 DHRS3 SCFD2 BRIP1 AIG1 H2AC6 FLT1 LDLR IGSF1 ERBIN CUX1 ELAVL1
TMEM33 CEP120 ABL1 VAC14 DENND4A NUFIP2 ATP6V0B CMIP PRKAR1B AK1 LIN54 PTPRR NFATC3 GAB2 MBOAT2 ATG12 GFOD1 MPHOSPH10 RBM6 UQCRC1 KCNQ5 WDR43 THEM4 CDC73 ZNF586
ITFG1 SF3B1 TOR1AIP2 SFMBT2 RAB1A LONRF2 BCL2L13 REV3L SRSF4 HM13 AP2M1 ERCC3 RSRP1 ASAP3 CBL MYSM1 ORAI2 LOC112694756 PMEPA1 SEC31A EEA1 SNX1 RUNX1 SPG7 CREBBP
SLC30A5 CHD9 IMMP2L SLC6A6 PPP3CB MTR TMED4 KNL1 PHACTR4 STXBP3 QRSL1 GLB1 SLC25A33 SLC39A11 ATG5 DTL NUP155 VPS26C B4GALT5 PRKCA SFXN5 EML4 IKZF1 SAFB NFE2L2
VTA1 RAP1A TRMT11 RPRD1B SRD5A3 FASTKD1 GAPVD1 UIMC1 MYO18A EMC3 PAIP2 FAF2 APPBP2 CLIC2 LARS2 CDC14A UBAC2 DDX6 MTMR4 IBTK CLASRP ZBTB4 NCOA3 KIAA1958 TANGO2
CALR UBR2 ENOSF1 TRAPPC9 RSBN1L NFIA UBXN4 RNPEP DNMT1 GIPR RAPGEF2 CAB39 PIGU CHCHD3 CPED1 NIBAN1 ZNF789 PPP1R12B PDS5A TLK2 PARD3B PHC3 NR2C1 TBC1D5 AFG2A
ACSM3 LRBA ZCCHC7 SLC25A17 PRR16 MBNL3 STAT3 SUPT20H STIL DOCK9 RAB31 DMXL1 ZNF207 ZXDC ASXL2 GPC5 IL17RA ENOX2 IGF2BP3 ANKRD28 GRB10 ARHGAP15 ARID1B NCOA6 SACK1A
DGCR8 DOCK2 OIP5 RPTOR RPS3 DIAPH3 CAMSAP2 EIF4G2 NR6A1 TYW1B VIRMA TP53BP1 ACOT9 DIAPH1 NAA25 STIM1 USP53 GULP1 NUP160 CRTC1 SND1 SMC4 HYOU1 AMMECR1 MEF2C
PPP6R3 MAPK1 PDIA5 CMC4 GEN1 KATNIP PCDH9 BABAM2 FBXO42 PSME3IP1 RNPS1 PTK2B CENPP WARS1 POT1 PDSS2 RAB27A SMARCC1 UBE3C ALDH1A2 RBM15 GMDS PPP1R9B OLA1 ANLN
DYRK3 MAP3K4 CEP152 SAMD1 MGRN1 DHX36 POLR1B UBE2R2 RPL39 WWP2 CTSB IGF2BP1 GALK2 TADA2A RAD51B PRIM2 GLG1 ZNF124 URI1 EPG5 TUSC3 RPRD1A CD151 RBMX POLH
IL6ST EXPH5 DLG1 LARS1 CDKAL1 PDE3B OSBPL8 ADCY8 POLK PDE8A STAT5B FAM114A1 STEAP1B MED12 THRB CPQ LATS1 AFDN TRAP1 NDUFAF2 SKA2 FANCA YWHAZ SLC3A2 ATXN7L1
JUP GLO1 TGFB1 LTO1 EPC1 PIK3CB GTF2I FAM20B PDSS1 MCCC2 ATRX RBL1 TMED3 KCNK5 PSMA1 TRPS1 FGF13 TMC6 ARHGEF2 MXI1 VPS29 ATP11B RNF130 SYCP2 CMPK1
GSTP1 TNRC6A ATP1B3 FANCI ARHGAP17 SEC63 TCF3 MYO1D TTC17 WDR59 PRRC2C PAK1IP1 TEAD1 MPG CUTC P4HA1 RB1 ANKS1A HS2ST1 CHAF1A IGF2R TRIM44

Down-regulated or lower (499):
ABCB8, ABCC1, ABCC4, ABHD18, ABHD2, ABL2, ABO, ACACA, ACSL3, ACSS2, ACTN4, ACYP2, ADAMTS3, ADCY7, ADGRE5, ADGRV1, ADNP, AFG3L2, AGFG1, AGO2, AGPS, AHNAK, AKAP9, ALG13, ALMS1,
AMBRA1, ANAPC10, ANAPC5, ANGPT1, ANK1, ANK3, ANKFY1, ANKRD11, ANKRD17, ANKRD27, ANO10, ANP32A, ANTXR2, ARHGAP11B, ARHGAP6, ARHGEF12, ARID2, ARIH1, ARRB1, ASAP1, ASH1L, ASPH, ATG10, ATP2B1, ATP2B4,
ATP5F1B, ATP6V0E1, ATXN7, AUH, BAZ1A, BBS4, BCAT1, BCL2L1, BCOR, BDP1, BFAR, BICD1, BICRAL, BLTP2, BLTP3B, BMAL2, BMP2K, BPTF, BRAF, BRCA2, BSG, BUB1, BZW2, CAMK2G, CANX,
CAPN2, CARD11, CATSPERB, CBFA2T2, CCDC124, CCDC57, CCDC88A, CCT3, CD2AP, CD59, CDC42BPA, CDCA2, CDCP1, CDIN1, CDK12, CELF2, CENPF, CEP192, CHD6, CHD8, CLASP1, CLINT1, CLIP1, CLOCK, CNOT1,
CNTNAP2, CNTROB, COASY, COMMD10, COMT, CORO2A, CPEB3, CPSF3, CRADD, CRY1, CS, CSE1L, CSNK1G2, CSTPP1, CTCF, CTR9, CUL3, DAND5, DAPK1, DBF4B, DDI2, DDX10, DDX54, DENND1A, DGCR2,
DGLUCY, DHCR24, DMD, DMWD, DNAH8, DNAJC1, DST, DSTYK, DYNC1H1, DYRK1A, ECI2, ECPAS, EFTUD2, EHMT1, EIF1, EIF3I, EIF4G1, ELL2, ELOC, ELOVL5, ELOVL6, ENSA, EPB41, EPS15, ESRRB,
ESYT1, ESYT2, ETF1, ETNK1, EVL, EZH2, FAF1, FAM117A, FANCC, FBH1, FBXL13, FBXL17, FBXL20, FBXO17, FBXW11, FDFT1, FERMT3, FNBP1L, FNDC3B, FRRS1, FTL, GART, GATAD1, GDA, GFPT1,
GLUL, GMPR, GOLGA2, GOLM2, GPATCH2L, GRAP2, GRIN2D, GSK3B, GTF3C2, GYPE, H4C8, HBG1, HBG2, HDAC8, HEATR1, HECTD4, HLCS, HMBOX1, HMGCS1, HNRNPA2B1, HSP90B1, HSPA4, HSPA5, HSPA9, HYCC2,
IDE, IFNGR2, INO80, INTS6L, ITGB1, ITGB5, KANK2, KAZN, KCTD11, KIAA0232, KIF13A, KIF14, KIF2A, KLHL18, KLHL22, KPNA4, KPNB1, KRT18, KTN1, LAMP2, LAPTM4B, LARP1, LMAN1, LPIN1, LRP12,
LRP8, LRRC61, LRRFIP2, LRSAM1, LYRM2, MAML2, MAP1B, MAP2K5, MARCHF7, MBD5, MCAM, MDM2, MED27, METAP1, METTL8, MGST3, MKLN1, MLH1, MLLT10, MLXIP, MOB1B, MROH1, MSN, MTCH2, MTHFD1L,
MTOR, MUSK, MYCBP2, MYH9, MYL12A, NAA35, NBAS, NCAM2, NCK1, NCOA1, NCOA2, NCOA4, NCOR1, NDUFS4, NF1, NF2, NFE2, NIPBL, NIPSNAP2, NLN, NONO, NOP58, NPM1, NRDC, NT5C3A,
NUCKS1, NUDCD3, NUMA1, NUMB, NUP153, OGDH, OSBPL6, P4HB, PABPC1, PAFAH1B1, PAICS, PCED1B, PCSK7, PDE4D, PDLIM5, PELI1, PHF21A, PHKB, PI4KA, PITRM1, PKIB, PKP4, PLCL1, PLOD1, PLOD3,
PNISR, PNPT1, PPA1, PPA2, PPM1D, PPME1, PPP1R12A, PPP2R2D, PPP2R5C, PPP2R5E, PRCC, PRDX1, PRKAA1, PRKCSH, PRKD3, PRKDC, PRKN, PRMT7, PRRC2B, PSIP1, PSMD11, PSMD12, PSMD14, PTBP3, PTPRC,
QTMAN, RAB3GAP1, RAB7A, RABGAP1L, RAD21, RAD23B, RALGDS, RARS2, RBBP4, RBM12B, RBM20, RBM26, RCOR3, RCSD1, RELN, RFX7, RHEB, RNASE3, RNF138, RNF24, RNGTT, RPL18A, RPL19, RPL22, RPL28,
RPL3, RPL30, RPL4, RPLP1, RPN2, RPS11, RPS15, RPS15A, RPS16, RPS19, RPS2, RPS8, RPSA, RSF1, RSRC1, RSRC2, SAMSN1, SASH1, SCAF8, SCAI, SCD, SCFD1, SCLT1, SCYL2, SDCCAG8,
SDF4, SEPTIN6, SERBP1, SERF2, SET, SH2B3, SIK2, SINHCAF, SLC1A5, SLC20A1, SLC22A4, SLC25A2, SLC25A21, SLC25A37, SLC38A1, SMAD3, SMAGP, SMC6, SMYD3, SNRPB, SNX3, SNX5, SNX6, SNX9, SOS1,
SP100, SPATA17, SPTBN1, SQLE, SREBF2, SRPK1, SRRM2, SSR1, STAG2, STARD7, STARD8, STON2, SUGP2, SUMF2, SUPT16H, SUSD6, TAOK3, TASOR2, TASP1, TCF12, TCF25, TEC, TENT2, TET1, TET3,
TEX15, TFCP2, TFR2, TFRC, TGFBR3, TGOLN2, THRAP3, THSD4, TIAM2, TIMP1, TJP1, TLK1, TMCC1, TMEM135, TMEM181, TMEM41B, TMEM44, TMPO, TNFAIP8, TNPO3, TNRC18, TPCN1, TPR, TPST2, TPT1,
TRAK1, TRIM4, TRIP12, TTLL12, TUBB, TXNRD1, UBA2, UBAP2L, UBE2G2, UBE2Z, UBR1, UBR3, UBR4, UBR5, UBTF, UCHL5, USP14, USP15, USP8, VAPA, VARS1, VCL, VDAC1, VIM, VKORC1L1,
VPS72, VWA8, WAC, WDR20, WDR27, WDR45B, WDR70, WNK1, WSB1, XKR3, YARS1, YWHAB, YY1AP1, ZC3H7B, ZDHHC14, ZFAND3, ZFPM2, ZMYM4, ZMYM5, ZMYND8, ZNF24, ZNF280B, ZNF609, ZNF83
